# NFE2L2 KO MOUSE GSE18344 CREEDSID GENE 1262 UP

Organism: Mus musculus (genes given as human orthologs)
Source: ChEA3 benchmark signatures
Content: genes that go up after a single transcription factor is knocked out, knocked down or overexpressed (GEO study)

Genes (208):
MET PRG4 PBK ADGRE4P SLC46A1 SDF2L1 MYH1 CRYBG3 KCNE3 HCAR2 NPPA IFI44L HNRNPL GPR34 TMEM14C NABP1 AGR2 GATM A4GALT SRL LRRC57 ANGPTL1 H2BP2 SP3 HAUS6
C5AR1 NCAPG MYB PSMB2 VSIG4 DYNC1LI1 TOP2B MUC5B BEX2 FGG RGS1 BIRC5 CD69 ILF2 MYOM1 VEGFC MSR1 CRISP3 CEP170 CDC6 IGKC TEX11 MYH6 GSN CKAP2
CDHR1 CENPL MYOZ2 RSL24D1 PHF6 DYRK1A CPA3 PTK7 CASQ2 DHRS7C VWA5A MTM1 CORIN SBSPON CCL11 IGSF6 CALML3 CD5L MELK PDIA4 PTPRO LUM IGHG1 LANCL2 PRPF39
TRIM5 MYL1 RMND1 CCNA2 CP CMA1 USP9X ZFP69 CD8B CD177 SLC18A2 DYNC2I1 ZBED4 MYBPHL NKX2-1 MTMR4 MMP13 C1QTNF3 F8 TMEM87A SIK1 KLHL41 CMYA5 DNAH5 SLC28A2
PMAIP1 SINHCAF ADGRD1 CYTL1 CALHM6 FHOD3 USP38 NARF CFAP69 CCL8 ADAM19 UBE2Q2 C3AR1 GPC3 MYLK4 ACTA1 HAL VEPH1 FREM1 EPHB4 PPP1R10 IFI44 PKN2 MYH8 PLA1A
CLCA1 H4C8 ARF5 BPIFA1 BZW1 BPNT1 H4C3 CDCA8 SDC4 FGGY PLN RRM2 RBM45 AVPR1A RND3 TIFA CCL22 PFN1 POLR1B OLFML2B GJA5 MKI67 MYOM2 CAMP HAT1
MUSTN1 ADIPOQ FAM107A EXOSC3 FBP2 PRSS22 CD86 ALOX15 RAD1 HSPH1 NET1 XIRP1 SERPINB2 RAD51 CXCL13 AMY1A CXCL9 GALNT13 ATP2A3 CEP55 ABRA CLEC5A TNFSF9 CFD DCAF17
MYL11 ST3GAL4 REG3G IL6 JAG1 GZMK CSRP3 MYBPC3 SLC35A3 LTF GPRC5A ECT2 ST8SIA6 ADAMTS20 H19 TIMD4 SCGB3A1 FLNC IVNS1ABP GNB1 TUBB2B FAM3D IFNGR1 GPBP1L1 LILRB4
TFF2 C1QB OLFM4 ADH7 TNNT3 CHAD TNNC2 CCAR2
